Set: Elesclomol
Species: Homo sapiens
Database: Enrichr library LINCS L1000 Chem Pert Consensus Sigs
Set type: genes differentially expressed after treatment with a drug or compound
Resource: https://maayanlab.cloud/sigcom-lincs/#/Download

Up-regulated or higher (249):
FABP5 MAB21L2 GABPB1 DOCK4 ALDH3A1 PQBP1 ABHD4 TACSTD2 ARG1 AMDHD2 FBLN5 TSPAN7 RAD51AP1 VCAM1 PELI1 TXN CHAC1 FZD10 S100P ZIC1 HEATR1 ZBTB20 FHL2 SEL1L3 TMEM176A
ASNS ALDH1A3 SLC48A1 GPER1 RBMS1 THBS2 HSPA1A KLK5 RAB29 PTX3 AKR1C3 AKR7A3 ADAM28 WNK1 FKBP11 DSG3 EMILIN1 PLA1A SERINC5 XBP1 CCN2 EMX2 BAALC TUBB2B SPON2
KCNE4 TXNRD1 LEF1 HPGD CYP4F3 AQP3 SLC47A1 DCLK1 RTCA S100B DTL EDN3 BGN TOM1L1 PLAT SEMA5A GNAI1 IL36G PPIF SPINK1 HERPUD1 HAPLN1 EHD3 ASPN ELOB
GPM6B BAG3 INHBE TCN1 SLC4A7 AKR1C1 ASS1 ZFPM2 SLC30A1 NAT1 MOXD1 BANK1 AEBP1 PDLIM2 ATG3 EIF1AY P2RX5 CYP4A11 RET HOXC10 ABCA8 CBR3 CYP4B1 SHMT2 PLAC8
SQSTM1 MRPS16 MGLL SLC7A11 DNAJB1 SCRG1 CXCL12 EIF4EBP1 MYBPC1 MRPL15 LCE2B TSPAN8 UGDH KLK10 C1R NID1 NIT2 HAL RFTN1 GULP1 SERPINB4 PCOLCE MSLN DMAC2L ADGRG2
HSPA6 TXNDC9 ANK2 NPY1R PSAT1 GRIA2 HOXC6 SNAI2 XPOT PLP1 HBB KRT2 MSMB HMOX1 TFAP2C MFAP3L SUSD5 C1S TMEM176B BICD1 POPDC3 ZC3HAV1 IFI27 BRCA1 SERPINB5
CXCL14 MEOX2 ALDH1L1 CASP3 CHL1 HSD17B2 ALDH5A1 UQCRH PLEKHA5 DLC1 ISLR TIMM9 MMP11 HAX1 STUB1 CDH19 FMOD ABCG2 PMP2 CYTL1 XPO7 GPX7 SLC1A4 FBN2 HSPH1
ATF4 RBM26 TAGLN LAMA2 DEFA4 TMEM268 TAC1 AKR1C2 CSRP1 ECI2 ITPRID2 PPP1R16B DOK5 MUC5B FXYD3 LAMP5 ZNF586 WIPI1 TP53I3 ECM2 DLX2 SGPL1 DCN PLA2G4C UPP1
DKK1 PTPRZ1 SLC20A1 CDSN ME1 CDH11 LPAR1 APOD KRT1 AKR1B10 CEMIP ALDOB ATP7B MIA CEBPB RAMP1 KDM5D GCLM WNT5A ZNF217 MGMT HEY1 PCK2 EGR3 TRAF5
CLIC5 POLR3G BCAR3 SCUBE2 DDIT3 DNAJC12 NFATC3 MAST4 NQO2 RPS4Y1 TFF3 NTRK2 ADAT1 NLGN4X SLC7A1 OLFML3 CYB5R1 MTHFD2 ESR1 CNPY3 AGTR1 SLC6A15 SDC1 QPCT

Down-regulated or lower (247):
SDC2, TNS3, FABP6, ATP8B1, MSMO1, TRIM24, PRPF4, DLK1, SOX9, CYP51A1, CD74, CST3, TNFSF10, NARF, KMO, CYFIP1, IGSF3, RARRES1, NR3C1, SPP1, SLC37A4, HOOK2, CCNB2, FAM171A1, TMEM259,
SVIL, CSNK1D, ACACA, BUB1, CAPG, FAM13A, CFD, TMSB15A, CKB, CRK, DHCR7, TPSAB1, CNN1, EFNB2, ERBB4, MAGEA3, GNB1, NRGN, ZNF91, HSPA14, MXRA7, CAPZB, RRAGD, CUL4B, IFT122,
PTTG1, FHL1, LITAF, GLUL, SCD, PGRMC2, RRS1, ACOT9, NSDHL, PKM, SDF4, JMJD6, AURKA, PTN, PLOD1, MAGEA6, ENO2, GPRC5A, CAV1, PPP1CC, TNNT1, AHSG, STC1, NMB, VAV3,
CA9, CCNA2, DIP2C, KCNJ15, VSNL1, SERPINI1, SLC25A14, YME1L1, TXNIP, LGALS1, PPME1, PFKL, HLA-B, CALR, CD83, CXCL10, KPNA2, KRT18, AREG, PCP4, HSPB6, PEG10, TMEM135, LDLR, ALDOC,
FOCAD, SPTSSA, NDRG1, HMGCS1, SPINT2, INTS8, IDI1, SDC4, U2AF1, POSTN, CST6, KDM3A, REG1A, DMXL2, DGKZ, SQLE, NR2F1, ENO1, NLRP2, PLIN3, BSG, UBE2S, PLXNA3, GANAB, G6PD,
AOC3, HMGCR, ENC1, NPC2, EPHB2, ACKR3, PGAM1, ISYNA1, TPSB2, SC5D, CAAP1, SLC37A1, GPX3, TMEM187, POFUT2, PTGER4, CLIC3, SH3BGRL, HSD11B1, MYB, CYB5R3, CADM1, UBE2G2, FLT1, APBB2,
PDP1, MAL, CAV2, PFKFB3, CNOT3, KCNJ16, FABP7, CCL20, CXCL11, TAGLN2, AK4, ERAP2, REG3A, COL1A2, GDE1, CDC42, COL4A5, RBM47, TKTL1, DHRS2, CDC20, SINHCAF, STK26, KIF20A, MMD,
NEBL, TGM2, JUNB, AFF1, MUC1, CD70, MBOAT7, IGFBP6, BIK, MAMLD1, DHCR24, TSPAN12, IGFBP5, SSX1, APOLD1, FASN, NFIL3, RBP4, MMP12, CLASRP, FUCA1, GATA6, TOX3, COG7, CITED2,
SLC6A8, CPE, TGFB1, LIPG, CXCL3, MYLK, ADARB1, SKAP2, HILPDA, S100A7, PROM1, KANK1, AFP, PTTG1IP, TUBB4B, QSOX1, EREG, LIPE, CXADR, CSTB, NMU, RPN2, LDOC1, CXCL2, PRMT1,
CD9, PFKP, BNIP3, VTCN1, LSS, PSRC1, HIC2, NXF3, RRAGA, ACTN1, COQ8A, INSIG1, FLNA, FGFR3, NPTN, PGK1, SLC2A3, RCAN2, MAGEB2, RTL8C, PLOD2, TUBA1A
